Smokers Inhalation E-Cigarette Vapors GSE85121 1
Homo sapiens, Enrichr library RNAseq Automatic GEO Signatures Human

Study: GSE85121
Set type: genes differentially expressed between conditions of a GEO RNA-seq study

Up-regulated or higher (250):
OSCP1, ECT2L, CASZ1, IFT56, KIF27, DNAH3, RFX3, NEK11, DRC1, ARHGEF38, DYNC2I2, CCDC24, ARHGAP39, TMEM231, RSPH4A, MIPOL1, DNAI1, MAP6, LRTOMT, LRRC18, DYNC2LI1, MOK, BBOF1, CCDC146, TMEM8B,
CDS1, SAXO2, CLXN, CFAP90, IFT54, SORBS2, TOGARAM2, ENAH, CCDC33, CAPSL, TEKT1, KIAA1549, MAPK15, EFHC1, FOXP2, ARMC2, DTHD1, CCDC17, RP1, MAK, IQUB, KIF9, LRRC23, DNAI7, IFT38,
DNAAF1, ZNF474, CFAP73, DNAH11, CAPS2, AK7, DNAH6, MECOM, LRIG1, DRC3, AKAP14, CFAP65, CSPP1, CAPS, PLPP2, CEP126, CFAP44, SHANK2, ANKMY1, CECR7, CFAP300, CCDC39, MORN2, TPPP3, NPHP1,
CCDC138, ENKUR, CFAP54, SPA17, TSPAN1, CCDC60, EML1, TMC4, CROCC2, DZIP1, MS4A8, ZMYND10, CYP4Z2P, EFCAB12, ARFGEF3, PLEKHA5, C2orf81, CDHR3, STOX1, FANK1, CFAP299, DNAH12, MTSS2, CFAP53, VWA3B,
TTLL9, DNALI1, EMP2, FAM216B, SLC44A4, CFAP74, DNAI4, TEKT2, GOLGA2P5, NCKAP1, DRC7, RABL2B, ERBB2, C1orf87, FAM174B, ABCA13, ADGB, AOPEP, FAM227B, SPAG6, IFT80, CIMAP3, RSPH1, DNAAF3, PRSS12,
PAIP2B, HYDIN, KIF3A, SPATA17, CGN, CFAP69, CCDC148, CMTM4, TNFRSF19, MARCHF10, SPEF2, EYA1, DZIP3, CFAP107, DNAH5, DUOX1, WDR93, KIAA1671, ERBB3, SLC22A23, ODF2L, CHST6, LDLRAD1, CFAP157, IFT81,
ERICH3, ZBBX, STEAP2, NWD1, CFAP91, RNF7P1, MYCBPAP, CFAP58, TSNAXIP1, CCDC191, IGFBP5, SELENBP1, CHST9, ODAD3, SUN1, ODF2, IFT43, CFAP43, TMEM121, KIAA2012, NFIB, CFAP221, SPATA18, TMEM212, LCA5,
CYP4B1, CC2D2A, ANKRD66, DRC4, CIMIP1, HOATZ, ANK3, LRRC46, DLEC1, SLFN13, PIGR, FYB2, LRRC49, SLC2A10, VWA3A, SIX4, CIBAR2, KIF19, CCDC78, MNS1, PLEKHS1, AGBL2, PFN2, TSPAN19, CEP97,
IFT22, CCDC157, SPAG17, KCTD1, MUC15, CFAP52, ATP2C2, ENO4, FAM81B, DNAH2, P4HTM, KIF6, SPATA6L, ANKUB1, CFAP45, GRAMD1C, PTK7, FRK, DRC10, ARMC3, NEK5, ODAD4, NEK10, EVA1C, PPIL6,
TSGA10, DCDC1, CFAP251, FAM227A, EXPH5, HSPA4L, FXYD3, CFAP263, ODAD2, RPGRIP1L, SNTN, RP11-467J12.4, NME9, CFAP206, MDH1B, CFAP70, RAB36, PIH1D2, TEKT3, EFCAB6, DNAL1, CLBA1, LRRIQ1, DRC2, DRC9

Down-regulated or lower (250):
STK4, SZRD1, TAOK3, TUBB, CFL1, SERINC1, ZYX, DENND4B, SH3BP2, LASP1, RAPGEF1, PLEKHO2, SLC8B1, VTI1B, PHAF1, MBNL1, PAFAH1B2, MOB1A, GNA13, TPM3, SLC3A2, PGAM1, LHFPL2, SH3BGRL3, BLTP3A,
SEC22B, ACER3, CD63, TAOK1, CDV3, SLC39A1, RAP1A, SUN2, LSM12, ARPC2, AP5B1, STX4, LDHA, QKI, DRAM1, M6PR, DCK, TWF2, TMEM127, RNH1, CHST11, LIMK1, AKT3, CAP1, ATL3,
RAB6A, MTPN, MITF, HADHA, MIEF1, SH2B3, HAUS2, PIK3AP1, DHRS7, ASAP1, PI4K2A, NPC1, ITPR2, ARHGAP30, ATP6V1F, CORO1C, ETFA, ARFGEF2, DNAJB12, CREG1, RNF13, TPM4, DENND5A, ARPP19, BCKDK,
SEC23A, CBL, ITSN2, CYP27A1, EEIG2, PGK1, RAP1B, APLP2, ELMO1, CYRIB, ADAM9, SPCS3, MAN2B1, IREB2, MYD88, AP2M1, MFN2, STAT5A, ARPC3, PPP3R1, LSM10, GSTO1, E2F3, MGAT1, TLR1,
FUCA2, TMSB10, HPS5, PLEKHB2, CCSAP, HK2, KCTD20, SYK, SDCBP, CAPZA2, ENG, MAP7D1, RHOG, MYO5A, TIGAR, TPP1, SQOR, ATP11A, ADAM17, DBNL, SLC9A6, CLIC4, VAT1, PRKAG1, C1orf216,
RAB8B, NEU3, RHOQ, TLN1, ACTR2, PPP1R12A, GNG10, FKBP15, PTPN9, ZEB2, CSGALNACT2, BACH1, GNB1, ATP6V1B2, ROCK1, ARPC4, MAN2A1, FAM91A1, RECQL, RBM3, OSTM1, ACO1, LIMS1, VPS26C, PATL1,
NCF2, PIP4K2A, CCDC88A, APC, ZNF438, GRB2, SMCR8, VAMP7, PICALM, ME2, TMBIM1, RAB8A, MAPKAPK3, PTPN6, ARPC5, PGD, PLBD2, ARAP1, KPNB1, LACTB, SLC16A3, SSR3, TTL, EXOC5, COLGALT1,
VPS41, DSC2, ATG7, RHOA, ARMH3, NRP1, POLD4, SRP72, LIX1L, LAMTOR1, SLAMF8, MTDH, EFR3A, RTF1, PPIA, TRIM38, FCHO2, LAMP2, RENBP, ITCH, ATOSB, DIAPH1, DMXL2, WASHC4, YBX1,
HCLS1, MAP2K1, VAMP3, SNX12, ARL11, PLEKHM2, HERC3, SGPP1, SGK3, RAB11FIP2, TGFBRAP1, YWHAG, OSTF1, SEL1L, GMIP, ABR, ADCY7, GSAP, GNAI2, LPXN, RAB5C, EFTUD2, CRTC3, PPP1CA, EIF4E2,
BCAP31, WASHC5, HECTD3, ATP6V1E1, RDH11, ARHGEF11, ACTR1A, GIT2, RAP1GDS1, FMNL2, FTH1, PTPN1, ACTR3, ARPC1B, LRCH1, CACUL1, GMFB, STXBP2, PKM, IQGAP1, GNA12, AP2S1, ATF6, DPP9, FERMT3
